# FMNL2

Organism: Homo sapiens
Source: CM4AI KOLF21J CRISPRi Gene Perturbation Atlas, Harmonizome

Up-regulated genes (257):
SPAAR, IL4I1, RBMX, FZD1, NLRP9, H3C1, C12orf56, HMGCLL1, UBE2E1, BCO1, TAC1, APOA1, GYPB, CLEC19A, KRT19, ZNF846, ADH1A, ABCG5, HPCA, EOGT, PRSS50, SIGLEC9, SCCPDH, IRAG2, PTGER2,
ACVRL1, OC90, APOC2, DEFB124, DVL2, SLC22A31, CATSPER1, WFDC11, MARCHF6, TBC1D10C, HEMK2, SVBP, ATF4, LOC114841035, SETD1A, SPMAP1, UBE2QL1, CDH5, TBX3, TAF7, LRTM2, BBS5, FAM3B, TBC1D21, UQCRC1,
TIGIT, BYSL, NPIPB9, CTSS, SMC6, DPEP1, CER1, SRSF4, PTPN11, SURF4, ATP8B2, CCDC15, TCERG1L, C20orf204, ZNF219, BORA, IQCC, ZNF723, KLK4, CDH26, SLC9A2, ZNF689, HMGB2, RHOJ, LEF1,
ABCA9, HBA2, CPED1, ELAPOR2, COLEC10, NIPAL4, OVGP1, CBLL1, OOSP1, H3C3, GP1BB, NLRP14, SLC52A1, FABP12, IGF2, NFAM1, FGGY, H1-6, ARF1, KDSR, KCNH4, CCDC198, RDH16, SIRT4, CSAG3,
SPINK13, FAM241A, PGC, TCN1, KRTAP13-4, GPRC5D, GALNT10, TNFAIP3, IFIT2, NUDT16L1, KCNJ10, SPATA21, MSX1, NAT16, FTL, MED12, MIP, BPIFB1, MMP28, SPINK14, TMBIM1, ZNF843, GH2, PDZD9, FBXW10B,
KCNE2, CBLN1, SLC25A41, BEST1, OR5V1, SNRPB, SSMEM1, TM2D1, CIMIP2C, DCAF4L1, PADI2, RPL34, ASCL2, SGCG, WRAP53, CHMP4A, CPLX4, STK31, C10orf67, UTS2R, PLN, EXTL1, GJC2, CEACAM16, EIF3M,
PTGER1, TRMT13, RAPH1, TMEM151A, RPL24, HSD17B1, HHATL, CLDN2, TNFSF13, TMPRSS5, IDH2, FAM131C, SFRP4, TMPRSS4, UQCR11, EBF4, FGF16, SMYD1, SPDYE16, HCFC1, GPR35, C3orf80, ITGBL1, MRTO4, TMEM176A,
PAPPA2, SCN2B, CYP2C18, AANAT, SLC6A20, DES, MB, AGAP2, PLCZ1, CARD6, GJA4, DKK2, EMP1, PDE7B, SRSF5, TGFBR3L, CTNNA3, ERICH6B, FLOT1, ALOXE3, CBR3, ALPK2, MAB21L2, SFTPD, LRRC56,
PCDH7, RPL38, NPB, GOLGA8T, H3C13, CAMK2A, TET1, CTF1, RASGEF1B, GATA4, AMER2, CHSY3, PHOX2A, SIM2, PRAM1, PEDS1, GLRA3, RDH8, PCDHA3, ZNF862, PAX3, LTB, WNT9B, UTS2B, TGIF1,
CAGE1, PLEK2, PSMC4, HLA-DOB, SLC9A5, PAX9, GOLGA6C, TGM1, GCSAM, F8A1, URAD, ZNF474, LRRC74A, GRAP2, DNAAF1, KANK4, LRG1, CBX8, PGR, TMEM234, ACTL8, TBC1D3L, CLPSL1, SLFN12L, CD68,
SMIM38, MS4A5, CTH, ICAM4, WAS, STAR, SERINC4
